TMA7
Homo sapiens, Harmonizome dataset CM4AI KOLF21J CRISPRi Gene Perturbation Atlas

translation machinery associated 7 homolog (S. cerevisiae).  (NCBI Entrez Gene Database, 51372)

Set type: gene perturbation
Association: gene-gene perturbation associations by differential expression of gene A following perturbation of gene B
Measurement: gene expression by RNA-seq

Increased expression (278):
TTC16, XIRP2, BMP2, RGPD6, GOLGA6L10, PTK6, KCND1, LOC390937, SLCO1C1, ZNF70, LRG1, TSGA10IP, PAX7, TP53INP2, MINDY4B, ARHGAP15, PAQR6, HYPK, RGS11, BMP8B, ARHGAP36, ASB17, PADI3, SSMEM1, KCNJ8,
CSTL1, KRT27, RXFP1, DNASE1L2, CRB1, MUC1, PKP1, SSTR1, OR2B6, SP9, CYP4A11, SLC25A45, SH2D6, TMEM191C, GABRA4, LBP, GPR20, CFI, SLC37A2, ATOH1, BMP3, ITGB1BP2, ASGR2, RTP3, STEAP4,
UPP2, TIE1, MYOM3, SPINK13, DLL4, FBLN7, ASMT, CXCL2, ARSI, USP50, TDRD1, TMEM217, KCNE1, MAGED4, TMEM82, BOLA2, CATSPERT, ANO3, DECR1, IGSF22, PAPOLB, MYPN, GC, GCSAM, ABCA9,
MLANA, CSAG1, LTF, CYP2C8, OPRM1, MCHR2, SPMIP9, CCDC194, CCNP, CFAP206, SPACDR, RNF227, CCN3, ODAD1, TMOD1, ARX, KY, DLK1, MYO18B, PCDHGC4, GPR6, TSSK4, SRPX2, GJA5, CCDC116,
HLX, ABCC9, STKLD1, NAPSA, DNAJC5G, SLC26A9, NRN1, MEP1B, FPR2, SAMD11, ABHD15, MS4A13, C1QL2, BHLHA9, ULBP3, CLIP4, ITK, VIT, TLE6, POMC, SLC26A3, SLC30A10, PLA2G4D, GABRQ, COL9A2,
HPD, APBA2, BSPH1, PCDHGB1, LRRC43, OR1B1, CALML6, IER5L, ZMYND12, MST1, PIK3C2G, EPO, EPX, TPPP2, MAEL, LIMS3, CEL, KLK6, RANBP3L, ANKRD61, ARG1, SLC11A1, FBP1, ADAM8, KLF1,
BPIFB4, S100Z, ZNF541, OPRK1, TMEM132D, EGR3, NIM1K, SOWAHD, MLIP, IL19, ALOXE3, RAB40A, GOLGA6A, HTR1B, LHX1, CCNO, SLX1A, MZB1, MYOZ2, OR14A2, ZNF648, LPA, NRGN, CITED1, GSTT2B,
OR6B1, MSANTD1, ADCY4, HLA-DMB, TTC29, CCDC170, COPB1, THEM4, FCRL2, HHIPL2, LYZ, PENK, CTSO, LCP2, LHX8, TRPM5, AKR7A3, TCAP, ATP6V0D2, CEP128, GRAP2, PREB, PSMA1, RPS24, HFE,
SLC51B, EIF3D, RPS3, UNC5D, NPDC1, KIF13B, ZNF319, LGR6, SMIM19, RAD51, DSN1, MISP3, ATG4C, SCGB2B2, UBE2Q1, NDUFA1, SNRPD3, ZBTB17, NR2F6, RBM5, FIZ1, DGKZ, KATNBL1, RHEB, SLC25A16,
RPS15A, POLR2F, MT1X, RNF40, MKNK1, OXSM, PLRG1, RAVER2, SF3B1, COL4A3, SNRPD2, PLS1, EEIG2, SLC25A3, FAM178B, LSM14A, FABP5, ANKRD10, APOLTP, RTN4, KIAA0319L, STK3, SERTAD3, VPS51, STK11IP,
TEAD4, PNMA2, CORO1A, REX1BD, PRMT8, PLEKHH1, MRPS7, ZNF689, BTG2, DPY30, SLC25A32, TBC1D13, RPLP1, MAPK3, MUL1, LMBR1, DYM, ZDHHC21, ZNF493, TLE2, HSD17B14, RPL8, PLXNA1, RPL39, CIAO3,
IGSF11, KLF15, SNRPA1

Decreased expression (139):
TMA7, PGF, MAPT, RUMY1, KBTBD11, INPP1, RTN4RL2, SPACA6, CARMIL2, BOLA2B, TERB1, TMIE, EPN3, KCNJ11, AURKB, PCDHB14, ZNF134, PRSS50, OXCT2, PDCD11, SVEP1, NGF, GPNMB, LIN37, EPAS1,
GPR162, RDH12, ZNF16, GJA9, KDM5A, ZNF804B, SOX21, HIGD1B, KCTD4, SYCP3, CDC20B, LMOD1, EPHA10, MSR1, ELFN1, LIME1, AKR1D1, GTF2I, RRM1, CADM3, HGSNAT, PCP4L1, NUP188, SMPD3, F10,
TIFA, PNMA8B, LDB3, ZNF688, SH2D4B, CTDNEP1, PNPLA6, PDE4C, XPO1, MLLT6, PLEKHG4, DBP, PITPNM3, ALDH1A3, PKD2L2, ZNF423, SUFU, PABIR1, ZNF3, NSD1, RAI14, RFC2, PRSS16, COL12A1, MYBPC2,
FBLN5, ADH4, PTPN9, SRGAP3, KIF1C, AK4, RAB37, CYB561D2, TSHZ3, GLG1, DPM3, ZNF578, ARHGAP4, BAG2, ALG1, MED6, SERHL2, OPLAH, C5, TRABD2A, BECN1, IQCH, RAB39B, SATB2, ZBTB44,
TUBB3, TRIM38, ZNF512, IL15, ATP7A, THADA, ELOVL6, PFKFB4, DAAM2, JARID2, COX20, ZNRF3, NSRP1, SPATA33, LEFTY1, ACTR8, PLPP2, COA6, GJC1, FMNL2, WDR47, TENT4B, CRKL, KANTR, PRKACB,
ASAP3, NFIL3, UBAC2, CCNQ, PPTC7, CYP3A5, PLEKHD1, SPDYE16, ACHE, MASP2, DPCD, KIAA1549, TM4SF18, CNN3
